# PIK3R4 knockdown 96h PC3

Organism: Homo sapiens
Source: Enrichr library L1000 Kinase and GPCR Perturbations
Set type: genes differentially expressed after knockdown, knockout, mutation or overexpression of the named gene
Resource: https://clue.io/

Up-regulated or higher (300):
ABCC2 ADAM5 ADAMTS20 ADAMTS6 ADARB2 ADGRV1 AJAP1 AKAP17A AKIRIN2-AS1 AP4E1 ATF7 ATP6V1D ATXN3L B3GALT1 BAIAP2L2 BPESC1 BPY2 BRD7P3 C22orf31 CAPN10 CATR1 CATSPERG CBL CCT8L2 CD101
CDADC1 CDIP1 CDKN2A-AS1 CELF3 CEP43 CERNA1 CFAP43 CFAP68 CHRNB3 CHRND CLCA3P CLCN5 CLTCL1 CNOT4 COX5B CRX CRYBA1 CSNK1G1 CTAGE1 CTAGE11P CTNS CYLC2 CYP2R1 CYSLTR1 DEXI
DHRS7 DIAPH2-AS1 DIAPH3 DKFZP434C153 DNAJC28 DSTYK EDA ELK4 ELOA2 EPB41L5 ETV3 FAM110D FAM182B FAM215A FASLG FBXO4 FCGR1A FOXD2 FRMPD4 G6PC2 GCC1 GCKR GCM2 GJA9 GLRA1
GLRA3 GNPDA1 GOLGA6A GPR157 GPR6 GPR85 GRID2 GRIP1 GRN GSC2 GTPBP10 H4C7 HCN4 HES2 HEXA-AS1 HINFP HNRNPA3P1 HPS1 HR44 HRH4 HTR7P1 IFNA16 IFNA2 IFNA5 IFNA8
IGF2R IL17A IL2 IL3 IL4 IMPG1 INPP4A ITGB1 KCNH6 KIAA0408 KPNA5 KRT19P2 KRT37 KRT38 KRTAP4-7 LATS1 LCOR LHCGR LINC00474 LINC00588 LINC00837 LOC100127886 LOC100131298 LOC100287387 LOC100287483
LOC100505960 LOC1720 LRIT1 LRP2BP LRRC75B LRTM1 LY6G6E MAGEB4 MAGEC3 MAP2K5 MAPK7 MC3R MCF2L2 MCPH1 MGC13053 MGC4859 MIP MLLT10 MLNR MOS MROH9 MRPS18C MTMR7 MUC3A MUSK
MYH15 MYO7B MYOG NAG18 NAT9 NDST3 NEU2 NOX3 NPBWR2 NPHP1 NPHP4 NPVF NSUN7 NUDT7 NUP50 NYX OCRL OLAH OPRM1 OR10H2 OR11A1 OR2B2 OR2F2 OR2J2 OR7A17
OTOR P2RX2 PABPC1 PAQR5 PAX3 PBOV1 PBRM1 PCDH11X PDCD1LG2 PDE11A PDE12 PDE6C PFKFB2 PGS1 PIWIL1 PLEKHG3 PLSCR2 PPARA PPP4R2 PPY2P PRDM5 PRKACG PRKN PRO2012 PRO2964
PSG1 PSG2 PSG3 PSG7 PSORS1C1 PTH PTTG2 RAB6A RAB9BP1 RAD21L1 RAP2B RAPSN RAVER2 RBM12B-AS1 RBM19 RFPL1 RPL13A RPS28 RPS6KA6 RREB1 RS1 RXRB S100G SCN10A SCN11A
SEC14L3 SEC14L4 SLC25A30 SLC39A9 SLC6A2 SLCO1A2 SMG7-AS1 SMIM2 SOX14 SOX30 SPATA31F2P SPHK2 SPICE1 SPIN2A SPO11 SQSTM1 SSX7 TAS2R16 TAS2R9 TBC1D1 TBC1D22A TBC1D22B TBC1D2B TBL1Y TBX4
TBX5 TCP10L3 TEX15 TEX41 THAP9 THPO TIGD6 TLL1 TMEM94 TNP2 TNRC6B TRGV5 TRMT9B TRPC5 TRPM1 TULP2 UBA52 ULK4 URB1 USH2A USP29 USP49 VENTXP1 VPS50 VWA7
WNT1 WSCD2 XCR1 XYLB ZKSCAN8 ZMAT5 ZNF132 ZNF154 ZNF157 ZNF214 ZNF221 ZNF234 ZNF287 ZNF343 ZNF471 ZNF549 ZNF550 ZNF674 ZNF749 ZNF770 ZNF780B ZNF80 ZNF81 ZSWIM8 ZXDB

Down-regulated or lower (300):
ABCD3, ABCG4, ABI2, ACRV1, ACSL1, ACTN3, ADAM18, ADAM20, ADAMTS9, ADCK2, AKAP5, ALX3, AMACR, AMELY, AP4S1, APOL5, ARHGAP28, ATN1, ATOSB, B3GNT4, B4GALT7, BAG3, BCL7C, BTBD7, C1QL1,
CA5A, CAB39L, CABP1, CACNB2, CACNG5, CADM3, CAMK2A, CASQ1, CD33, CDC14A, CDH8, CDK2, CDK3, CDK5RAP2, CEP41, CHD5, CHERP, CHMP4A, CHRNA2, CLSPN, CMKLR1, CMPK1, CNDP2, CNTN5, CPT2,
CSF1, CYLC1, CYP2D6, CZIB, DDO, DLGAP1, DLGAP2, DLX2, DNAH9, DNM1, DOLPP1, DTNB, EEF1AKMT2, EFCAB11, EFR3B, EIF3E, ELOVL5, ELP3, EMC1, ERCC1, ERICH1, EWSR1, EXOSC2, F2RL3, FAABTP,
FAIM2, FBXW10B, FCN2, FETUB, FGF23, FGF6, FKBP3, FMO6P, FRMD1, FRMD8, FSHR, GABRA3, GAS8-AS1, GEMIN7, GFM1, GJB1, GLP1R, GPR107, GPR27, GPR45, GPT, GRIA4, GRIP2, GRM1, GRM5,
GSK3A, GSN-AS1, GSTT4, GUCY2F, H2AP, H2BC15, H4C6, HAB1, HAT1, HAUS5, HCG9, HIRIP3, HROB, HSP90AA1, HTR1E, HTR2A, IBA57, ICOSLG, ID2B, IFNA6, IGHG1, IGSF9B, IHH, IKZF4, IL12RB1,
INE1, INO80D, INSRR, ITFG2, ITGB3, JRK, KALRN, KCNA10, KCNC3, KCNC4, KCNH4, KCNMB4, KDM8, KIF25, KIF5A, KLHL1, KMT2D, KRT83, L2HGDH, LAMB4, LEMD3, LINC00652, LOC100130331, LOC100131532, LOC100507164,
LOC100507630, LPAL2, LRP1B, LRP6, LSM5, MAPK4, MATN4, MCF2, MEPE, METTL5, MKS1, MMP16, MON1B, MON2, MR1, MRC2, MSH3, MTMR8, MTNR1A, MXD3, NADK, NEU3, NEURL1, NFATC4, NKX6-1,
NOL10, NOS1, NPY2R, NR6A1, NRIP2, NRXN1, NRXN3, NTN3, NUP188, ODAD2, ONECUT1, OR1A2, OR1D2, OR1E1, OR1G1, OR2H1, OR51E2, OR5I1, P3H4, PARP2, PARVA, PCCB, PCDHA2, PCDHA9, PCDHB11,
PCDHGA3, PCDHGC3, PDCL, PFKFB4, PHEX, PHLDB1, PHLPP2, PKD2L1, PLCB2, PMCH, POLR2D, POLR2I, POM121L2, POU6F1, PPFIA2, PPIA, PPIEL, PPIH, PPP2R2B, PRAMEF12, PREX2, PRKAA2, PRKCG, PRODH2, PRR14L,
PSPN, PTGER3, PTPA, QSER1, QTMAN, R3HDM1, RARG, RBBP6, RBFA, RBP3, RFC2, RGSL1, RHO, RORB, RPL10A, RPL3, RPL5, RPS25, RPS3A, RPS6, RPS8, RRH, RTEL1, SCIN, SFSWAP,
SIRT3, SLC13A3, SLC16A8, SLC17A4, SLC22A7, SLC25A13, SLC34A1, SLC66A3, SLC67A1-AS, SLC8A1, SLC9A3, SMPD1, SNCG, SNTB2, SNX29, STRA6, SURF2, TACR1, TACR3, TAS2R13, TCL6, TFAP4, THRB, TLR8, TM7SF3,
TMC7, TMEM127, TNFRSF11A, TNFSF11, TOM1L2, TP53TG5, TRPC7, TUBA8, UBE2D4, UNC13A, WDR4, WDR62, WNT2B, ZBTB35, ZFR2, ZNF14, ZNF3, ZNF44, ZNF484, ZNF507, ZNF682, ZNF79, ZNF821, ZNF93, ZP2
